Organism: Homo sapiens
Source: Enrichr library LINCS L1000 Chem Pert
Set type: genes differentially expressed after treatment with a drug or compound
Resource: https://clue.io/

Up-regulated or higher (47):
ACSF2 ADAMTS7 ADH5 APC2 APOC4 APOE APOOL ARHGAP28 ARHGEF18 ARHGEF3 ASGR2 BATF C5 CA12 CACYBP CAPN10 CASP5 CBFA2T2 CCL25 CIB2 CLCN7 COPS8 COQ8A CRISP1 DDAH2
DGCR6L DLGAP1 DLGAP4 DPF2 DSG2 EAPP EP400 ETF1 EZH1 GYS1 HLF LOXL1 MNAT1 NALF2 NAXD NOTCH1 NRG1 POLE2 RBM15B SLC27A3 SMC1A XK

Down-regulated or lower (10):
APOF, CACNA1I, PAGR1, EGFR, PWP1, CFAP68, CUL4B, NPY, CCKBR, PLCB3

Gene list: CPC015 HT29 6H-penfluridol-10.0
